Organism: Homo sapiens
Source: Enrichr library LINCS L1000 Chem Pert
Set type: genes differentially expressed after treatment with a drug or compound
Resource: https://clue.io/

Up-regulated or higher (41):
VPS26C, ADCY9, SIRT3, ITPKA, SMC1A, ABL1, CCND1, CBFA2T2, ETV2, CDS2, SOX11, GMNN, CLTA, DLGAP1, COPS8, DLGAP4, ADH5, EPHA3, CACYBP, LOXL1, LOX, NAXD, GRWD1, EP400, CAPN9,
CAPRIN1, CD40, GNB5, ARHGAP28, CHRDL1, CA12, CFAP45, CLCN7, FGA, PTPRF, CASP10, INTS3, ZC3H7B, GAPDH, NOTCH1, ADAP1

Down-regulated or lower (8):
- BCL7A (BAF chromatin remodeling complex subunit BCL7A)
- CPNE6 (copine 6)
- GNRHR (gonadotropin releasing hormone receptor)
- GP9 (glycoprotein IX platelet)
- HSPG2 (heparan sulfate proteoglycan 2)
- IL17RC (interleukin 17 receptor C)
- STAMBP (STAM binding protein)
- TADA3 (transcriptional adaptor 3)

Gene list: CPC009 PC3 24H-BRD-K94390040-10.0
